Organism: Rattus norvegicus
Source: Enrichr library DrugMatrix
Set type: genes differentially expressed in rat or human cells and tissues after a compound
Resource: https://ntp.niehs.nih.gov/drugmatrix/

Up-regulated or higher (291):
Sec23b, Selenop, Lamb1, Smtnl2, Rps8, Rps17, Acadvl, C1qa, Acadm, Kdelr2, Wfdc2, Ephx2, Bbs2, Ybx1, Rps11, Glyatl2, Gdf15, Rps19, Sert1, Hprt1, Pth2r, Tmed9, Marchf6, Tmem252, Pdcd6ip,
Kcnt1, Nob1, Mrpl53, Snrpel1, Tsc22d3, Fam20c, Fth1, Tmem256, Rab11fip3, Plekhb2, Smim26, Eif3h, Sephs2, Dpyd, Pnrc1, Mat2b, C1qc, Nlrp6, Acsl1, Rsrc2, Per1, Smad5, Hp, RGD1561181, Cebpd,
Prodh1, Rps3a, Bola1, Rpl29, Wdr11, Slc27a2, Polr2g, Fgf9, Acaa1b, Ypel3, Ankrd13c, Selenoh, Ciao2a, Tns1, Slc6a18, Hmgb1, Rpl10, Itm2c, Unc5a, Pts, Prdx1, Nfe2l2, Hspe1, Hipk1, Slc22a1,
Cct2, Mrpl32, Tcp11l2, Stt3b, Pnp, Chrac1, Tmed7, Lcn2, Cmbl, S100a9, Col4a5, Mrpl9, Ctsh, Araf, Id2, Rida, Ren, Zfp36l2, Ppp1cb, Use1, Rarres2, Ehhadh, Tgoln2, Slco1a8, Uqcrh,
Gpx3, Rbm3, Ybx3, Yrdc, Map4k3, Ctsf, Txnip, Sar1b, Decr1, Mag, Ptcd3, Ube2b, RT1-Da, Ndufs2, Igfbp3, Mgst1, Fahd2a, Nptn, Mgp, Gadd45a, Tmem150a, G6pc1, Son, Irf2bpl, Nop53,
Dusp11, Luc7l2, Slc44a4, Glod5, Gclm, Rps7-ps20, Hpn, Cisd1, Atp1b1, Ubl3, Ltap1, Rps5, Tbca, Trpm7, Ran, Dcn, Zfp36, Cubn, Tm9sf2, Timm10, Alox15, Wls, Defb1, Ncbp1, Eef1b2,
Pdcd6, Ndrg1, Slc9a3, Srsf5, Grpel1, Uqcrc2, Cox7a2l, Eif4a1, Pdcd2, Tpt1, Rbm39, Nlgn2, Rps20, Selenof, Npm1, Junb, Cnn3, Uba2, Id1, Cyp2e1, Hmga2, Lgals3, Gchfr, Ndufb8, Rps15,
Ahcy, Hand1, Rps10, Ccl6, Cox7b, Atp5mf, Myh9, Rpl23, Rap1gap, Fos, Psmb4, Chd1l, Apoe, Retsat, Clcnka, Pfdn5, Pnpla2, Lypla1, Cyb5a, Sult1a1, Vegfa, Rbbp6, Btf3l4, Rbbp7, Nupr1,
Nnt, Acox1, Washc3, Retreg1, Bsg, Vps29, Ipmk, LOC494529, Popdc2, Pcf11, Lmbrd1, Atp5mc2, Comt, Ube2e2, Snx2, Arf5, Rpl12, Ppp1r1a, Btg2, Clec4a3, Nat8f3, Resf1, Rpl13a, Pck1, Zfp638,
Tmt1a, Churc1, Eif5, Dnaja2, Commd6, Rbm8a, Rbck1, Tceal9, Kmt2b, Nek7, Rack1, Mrps35, Prph, Gdi2, Cpeb4, Fuca1, Pold4, Chmp5, Id3, Rpl10a, Chpt1, Cpt1a, Hspa8, Rpl32, Spp1,
Auh, Tmem50a, Hadh, Acaa2, Olfml1, Adora3, Ldhal1, G0s2, Cltrn, Cdc50a, Prdx2, Gnpnat1, Pbld1, Amfr, HIAT1, Scn1b, Rpsa, Atp5mc1, Psma2, Cdh1, As3mt, Lyz2, Ndfip1, Nudt4, C5h1orf210,
Zfp36l1, Lamtor2, Carhsp1, Rpl39, Rbis, Kdelr1, Rnf19a, Tmlhe, Sult1c2a, Anxa1, Cp, Ldha, Fmc1, Vnn1, Hypk, Khk

Down-regulated or lower (309):
Aadat, Abcc4, Abhd17c, Acsm2, Acta2, Acy1, Agrn, Agxt2, Aif1, Aifm1, Ak3, Akr1a1, Akr7a3, Alad, Anapc5, Anpep, Ap2m1, Apcs, Arid2, Arl2bp, Arl8b, Arpin, Atp2b1, Atp5f1a, Atp5f1c,
Atp5f1d, Atp5mc3, Atp6ap2, Atp6v1a, Atp6v1c1, Banf1, Bckdhb, Bckdk, Bkgd, Bola3, Bpnt1, Bri3, Btf3, Bzw1, C13h1orf115, C1qbp, Calb1, Calml4, Camk1, Ccng1, Cd63, Cd74, Cdc42, Cdv3l1, Cela1,
Ces1c, Cfl1, Chd3, Ciapin1, Cisd2, Cisd3, Cndp1, Cnpy3, Coa5, Commd8, Cops4, Copz1, Cotl1, Cox5a, Crat, Crtap, Crym, Cryz, Cul3, Cux1-ps1, Cx3cl1, Cxcl12, Cxcl16, Cxxc5, Cycs,
Dao, Dars1, Dcxr, Ddc, Degs1, Dio1, Dpp4, Dpp7, Dpys, Dram2, Dusp7, Echs1, Eef2, Egf, Eif4e2, Eif4g2, Eln, Elovl1, Emc10, Emc3, Enpep, Entpd4, Epcam, Erp29, Espn,
Ethe1, Fads1, Fahd1, Fam98a, Fbln5, Fbxo9, Fcf1, Flna, Fmo3, Fxyd2, Galm, Gars1, Gatm, Gbe1, Gc, Gclc, Glb1, Glul, Gnmt, Grhpr, Gsta2, Gstp1, Gstt3, Gtf2b, Gucy1b2,
Guk1, Haao, Hao2, Hbs1l, Hexa, HIST1H4B, Hmgn1, Hspa5, Iah1, Igfbp5, Igsf11, Immt, Ip6k1, Kcna2, Kctd6, Kifc1, Klc1, Klf9, Klk1b3, Kmt5a, Lactb2, Lamp1, Laptm4b, Ldhb, Ldhd,
Lgals3bp, Lhpp, Lman1, LOC103690178, LOC302085, LOC690109, Lrp2, Lrpap1, Lrpprc, Man2c1, Mbd3, Me1, Mesd, Mgat3, Mgll, Micos10, Mif, Mpc1, Mpp1, Mrfap1, Mrps12, Mrps16, Mrps7, Mtch2, Ndufa10l1,
Ndufa5, Ndufaf8, Ndufb10, Ndufb5, Ndufb7, Ndufs7, Nherf1, Nit1, Nomo1, Nrep, Ntmt1, Odc1, Ola1, Osgin1, Pacc1, Pah, Palm2akap2, Pals1, Papss1, Park7, Parp16, Pcca, Pccb, Pcolce, Pdia3,
Pecr, Pfdn1, Pgam1, Pgap6, Pgk1, Phb2, Pitpnb, Pkig, Plau, Ppcs, Prelid1, Prkag1, Prlr, Prr5, Psat1, Psma4, Psma6, Psmc4, Psmd2, Psmd4, Psph, PTHR1, Pttg1ip, Puf60, Pxmp4,
Pyroxd2, Rab11fip5, Rab29, Rab6a, Rbp1, Rbpms2, Rdh16, RGD1564906, Rhot1, Rps6, Rrp7a, Rtl8a, Sae1, Samm50, Scnm1, Sdcbp, Sdhb, Secisbp2l, Septin4, Serp1, Shisa5, Slc16a1, Slc17a5, Slc19a1, Slc22a18,
Slc25a10, Slc25a3, Slc25a30, Slc25a45, Slc3a1, Slc4a4, Slc7a12, Slco1a1, Smim8, Smpd1, Snw1, Snx3, Snx6, Sostdc1, Sparc, Spats2, Spp2, Sptlc1, Srsf11, Stard7, Stat3, Stmn1, Sub1, Dst, Sumo3,
Swi5, Taf6l, Tagln, Tagln2, Taldo1, Tcp1, Tff3, Timm10b, Timm17a, Tle5, Tmem147, Tmem183a, Tomm22, Tpcn1, Tpm2, Tpm4, Tprg1l, Trappc1, Triobp, Tsc22d4, Ttc1, Tubb4b, Uap1l1, Ube2z, UGT1A6,
Umod, Utp3, Vdac2, Vdac3, Wdfy1, Wdr83os, Wsb2, Xylb, Zfand6

Gene set: 6-Methoxy-2-Naphthylacetic Acid-360 mg/kg in Saline-Rat-Kidney-5d
